Organism: Homo sapiens
Source: Harmonizome dataset LINCS L1000 CMAP CRISPR Knockout Consensus Signatures
Set type: gene perturbation
Association: gene-gene associations by differential expression of gene A following perturbation of gene B
Measurement: gene expression by L1000 assay

Increased expression (249):
IFI27, GLOD4, IFI6, IFIT1, MT1X, MT1E, MX1, IFI44, IFI44L, FABP4, MT1H, ISG15, MT1G, MT2A, MT1HL1, PHLDA1, IFIT3, MT1F, ANXA1, GNAS, RSAD2, HERC5, HSPA1A, OAS2, EMP1,
DUSP5, FN1, TIMP3, CASP10, CEACAM1, AKAP12, PITX3, OAS1, HERC6, KRT14, ECM1, IFIT5, CTSZ, ACKR3, TICAM1, ISG20, AREG, XAF1, IRF7, MGLL, TWIST1, TNFSF10, THBS2, BEX4, CDKN1A,
FXYD5, CD93, JMJD6, IFIT2, OAS3, PMAIP1, RND3, SP100, LGALS3BP, LXN, IFITM1, POSTN, TM4SF1, SAMD9, NT5E, EGFL6, MYO1B, MYH10, RRAGC, ITGA6, CSRP2, ARMCX3, MX2, MAFF, PARP12,
SRPX2, F2RL1, ALDH1A3, ERG, OASL, HK2, ABAT, CAV1, CRABP1, SP110, A2M, DDX60, IFI16, POLR2D, CTNND1, IFIH1, TNFSF4, MGP, ICAM2, PLIN2, SLC2A10, CCN2, RAB11FIP1, LCP1, BGN,
CXCL14, RIGI, SPTBN1, HSPA2, ELK3, MXRA5, ACTA2, HOMER1, MAGEA3, CLIC5, CASP2, RBM34, TSC22D2, PLBD1, CEACAM7, ABLIM1, ARMCX6, SLC12A2, MVP, VCL, CFI, LRRN3, ARHGDIB, TMEM140, VPS37B,
DUSP6, PEG10, IER5, RPS27L, PIM1, NEDD9, MSX1, GMFG, FBP1, FEZ1, BCAT1, TAP1, ASS1, CFD, S1PR1, UBE2L6, CTSB, LAMC2, COLEC12, MAGED2, DNAJA3, COG7, IRF9, ZNF281, GJA1,
IRF1, CDO1, RHBDF1, RBMS1, CRYBG1, CRYAB, SYNPO, TPD52, PSMB8, MPDZ, SELE, MT1M, UPP1, CD53, TENT5A, SAT1, ARL4A, CX3CL1, RGS16, HSPH1, CTSS, TRIM22, DCN, GSTK1, VIM,
FGFR1, NRIP3, FHL2, CTSK, CEACAM6, ZBTB10, DNMT3A, CDR2, SOX4, GBP1, PTGER4, CYTL1, NCOA3, EIF2AK2, H2BC5, ATF3, RAB29, KLF7, PGF, SSPN, DKK3, GPRC5A, CCDC90B, IGF2BP2, PDGFC,
RELB, GPRC5B, RGCC, ACOT9, CXCR4, IGF1R, EIF1AY, FNDC3B, PRSS23, CRK, EFNA1, SPINK2, KRT15, MSN, DHRS2, MNT, KLHL24, HCLS1, USP18, ADM, KLF2, PNMA8A, GIMAP6, DENND1B, LY96,
G0S2, SCPEP1, LAMA4, PLEKHM1, SNAPC1, BHLHE41, ZEB1, EIF5A, DNAJB1, IL13RA2, ATP6V1C1, ADGRL4, HECA, GPX7, NFKBIA, FAR2, LUM, KRT23, YWHAE, FXYD3, DDR2, CXCL10, TFPI, CEACAM5

Decreased expression (248):
PTK2, GAPDH, MAP7, LTF, IGFBP2, COL4A5, TPSAB1, IMPA2, NUSAP1, H2AX, NRGN, SERPINA1, YBX3, CRLF1, RNF167, ABCC4, ODC1, CST7, SLC3A1, EPHX1, PKM, SLC2A4RG, FASN, AKR7A2, ALDH3A1,
WT1, PGC, GRIA2, OLFM1, CLEC10A, COL18A1, IDO1, GNAO1, CST3, MS4A3, P4HB, TFF3, CCL19, PDZK1, LGALS2, NQO1, PRKCZ, FXYD2, CTSH, SLC37A4, WASF1, SFTPA2, PDZK1IP1, CPA3, WNT5A,
DEGS1, TPI1, CYB5A, SLC44A4, CXCL9, GRB14, MAP3K5, INPP5A, MGAM, SCD, TM7SF2, CIT, NTS, DHCR24, PPP3CA, HP, TMEM14B, PTGDS, TYRO3, SCGB1A1, CPVL, RAB20, UBE2S, RNASE2, PBK,
KIF20A, PRG2, GSTA1, C3, KLHDC3, MEIS1, P3H2, BIN1, SLC22A4, SLC4A1, RACGAP1, TCN1, RPS5, TRMT5, OVGP1, CTBP2, PRC1, PRR7, MBD1, NKG7, HMGB3, GPRC5C, TATDN2, CENPB, KLRK1,
AGR2, COL4A6, GREB1, SERBP1, TNIK, PSPH, SEC13, ABHD17A, AKR1B10, ADAM28, TUBB4B, CELSR1, SGMS1, GZMK, NBL1, CD320, CD8A, ZBTB18, PHB2, AKR1B1, CLU, IRF8, AGPAT5, EEF1D, PPP2R1A,
ADAMDEC1, HMGB2, CCNF, AP2M1, TMEM231, E2F8, NR2F1, FBXO11, SFTPB, DSE, PFKL, RAD23B, RAPSN, CD2, LPCAT1, APOE, STX1A, IGFLR1, MNDA, SLC25A6, BIRC5, AGRN, CHN2, DHCR7, FOXM1,
LRBA, ENC1, SLCO4C1, P2RY14, AKR7A3, MYBL2, TTC3, CXCL12, APMAP, PRUNE2, PAIP2B, AP2S1, HNRNPH3, LMNB2, PAX5, LRP2, IDH2, PAEP, CCNB2, HSDL2, KHK, NVL, ADI1, PSMD3, BCLAF1,
SLC39A8, ALDH2, PLXNB1, EMX2, ATP8A1, EIF3L, ASF1B, EXPH5, CA11, EHF, AHSP, TROAP, TRIM28, MRPS2, HCRT, TBC1D31, CADM1, ID1, RAB13, ABCB6, UBL3, CD48, USP1, CYC1, PFKM,
PLK1, CTSC, LBR, TIMM8A, BANK1, PPA2, PTGER3, SLC27A2, MNS1, AGPAT1, CPSF1, SUCLG2, GLRX5, TCL1A, POLD2, CAPN1, INTS15, AMMECR1, ANPEP, SPA17, SLC7A11, CRYM, CPS1, LCN2, TMEM38B,
INTS1, ARG1, HMBS, RTN1, GCLM, B3GNT1, RUVBL1, TRAPPC2L, EHMT2, ZBBX, IMPDH2, GAMT, ZSCAN31, PRF1, RAF1, GPI, RPL10, IL7, WFDC2, FCER1A, PUF60, RPL29, APOA1

Gene set: TAF5L
TAF5-like RNA polymerase II, p300/CBP-associated factor (PCAF)-associated factor, 65kDa. The product of this gene belongs to the WD-repeat TAF5 family of proteins. This gene encodes a protein that is a component of the PCAF histone acetylase complex. The PCAF histone acetylase complex, which is composed of more than 20 polypeptides some of which are TAFs, is required for myogenic transcription and differentiation. TAFs may participate in basal transcription, serve as coactivators, function in promoter recognition or modify general transcription factors to facilitate complex assembly and transcription initiation. The encoded protein is structurally similar to one of the histone-like TAFs, TAF5. Alternatively spliced transcript variants encoding different isoforms have been identified for this gene. [provided by RefSeq, Jul 2008] (NCBI Entrez Gene Database, 27097)
Link: https://ncbi.nlm.nih.gov/gene/27097
